# NME3

Organism: Homo sapiens
Source: Harmonizome dataset LINCS L1000 CMAP CRISPR Knockout Consensus Signatures
Set type: gene perturbation
Association: gene-gene associations by differential expression of gene A following perturbation of gene B
Measurement: gene expression by L1000 assay

NME/NM23 nucleoside diphosphate kinase 3.  (NCBI Entrez Gene Database, 4832)

Increased expression (249):
GNAS, SLC25A13, TXNDC9, EIF1AY, ALOX5, FABP1, CD320, RPS4Y1, PCNA, KDM5D, SNX10, REG1A, IFIT1, IFI44L, AKR1C3, CHKB, GSTM3, KCNJ16, PCP4, E2F2, SERPINI1, DCK, MATN2, MTCL1, PLOD2,
SEMA3C, IFI6, COL4A5, LRRC17, SMYD3, H2BC12, KIF1A, LGR5, ADAM9, SUB1, CXCL11, GFAP, CREG1, UGDH, GNG10, TGFBI, PLBD1, PTPRD, BEX1, TMT1A, PHACTR2, CXCL14, SMYD2, REG3A, HK2,
SLC7A8, NCAM1, BIRC2, FZD5, HHEX, SCG5, SPINK1, BST2, RNF43, PCLAF, CSGALNACT1, YTHDF1, APOB, ABCC3, LAMA5, RSAD2, AGRN, PFDN4, OLFM4, MAOA, LMO3, RTN1, DUOX2, PDGFC, NPTX1,
IFITM1, ISG15, KLHL23, IGFBP5, GYG1, ABAT, P3H2, LDOC1, CA9, ENC1, RNASE6, TMEM126B, KANK1, MMP1, GCA, DEFA5, LSM5, FOXF1, PIN1, SPAG16, GSTT1, NELL1, MARCHF1, DEFA6, TIMM9,
KRT20, HERC5, TIMM8B, PDCD10, KAT2B, PYGL, ANXA4, CHN2, MICAL2, XAF1, FUT8, SPRY1, TPSAB1, MT1F, DYNC1I1, TYMS, CDC42, REG1B, CASP10, UCP2, COXFA4, CENPU, PLA2G2A, NMU, GRSF1,
PAX6, NMB, CPVL, CCND2, TRAPPC4, TMEM106B, ELOVL5, TYROBP, ZIC1, APOA1, LOC283683, BTBD3, SLC16A4, FCGBP, TRAPPC3, MTRR, ANKMY2, LIMCH1, TBL2, GCLC, APOC2, GGH, NPM3, SLC48A1, NLGN1,
FAM162A, ASPH, SULT1C2, SPINK4, CBX3, TMED7, RPS27L, MRGBP, PTP4A2, RELN, HINT1, METTL5, CDC45, PLAAT1, NFE2L2, CD46, GSDME, REXO2, MTARC1, MPPED2, ANXA3, RERE, ITGAM, TNFAIP8, VBP1,
TCEAL1, LY6E, LGR4, BCAT2, LEF1, SDHAF3, AKR7A2, GSPT2, RNF167, COMMD8, TRIO, NDRG3, POLR2L, SAMSN1, TENM1, CRIM1, PSMA2, OAS1, HAMP, NIPAL3, RPA3, RCN2, TBCA, ANOS1, DDX3Y,
APPBP2, PIP5K1B, MXRA7, CLEC4A, C4BPB, GUCY1A1, CNTNAP2, GOLIM4, ITGA7, FASTKD3, DEGS1, AFP, PTP4A3, NDUFB6, PPA2, APBA2, SH3BGRL, NELL2, ACSM3, CFI, PAK1IP1, MRPS14, SELENOF, MECOM, RNF128,
MT1E, PPT1, LRP4, SRGN, TG, S100A4, NECAB3, FAM13A, ABCC4, ICE1, PRELID3B, NACC2, MEAF6, PTPRO, LCMT2, SORT1, PCSK6, SUCLG2, VSNL1, SNX3, CST3, CPB1, NID2, SEC61G

Decreased expression (250):
HSPA1A, CXCL12, CLDN10, SLPI, KRT14, SMC1A, MUC5B, GABRP, FABP4, CDC20, APOD, GAS1, LTF, ALDH1A3, KRT15, KLF6, S100P, KLK11, KRT5, PIP, STK10, MCOLN1, RUNX3, S100A7, SERPINB3,
ADGRG2, SCGB2A1, IRF6, KRT7, AKAP12, CALML5, KLK10, MSMB, AQP3, IGFBP2, SERPINB2, SERPINB4, TFAP2C, CSTA, CD59, PSAP, HOXC6, TRIM29, MAL, IRS2, CMAHP, RRAGD, XIC, SFRP1, HSPH1,
PDE4B, CCN2, HSPB1, ANO1, GSTP1, H1-0, USP11, ETS2, CLDN8, PELI1, U2AF1, SERPINA5, CXCL13, KRT19, IKBKE, CTBP2, PERP, AZIN1, SERPINB5, SFRP4, SLC43A3, ZNF185, LY6D, ZC3H13, AHNAK2,
FMO2, RFTN1, ROBO1, SLC1A1, AZGP1, KLHL24, CCL19, CRISP3, SERPINB9, INAVA, CLCA2, MAP7, CXCL2, BPIFA1, CRIP1, SLC39A8, C3orf52, ACTA2, MB, BSCL2, TSC22D1, DNAJB6, ENPP2, ATP1A1, TMC5,
UGT2B28, DSC2, CILP, H2BC5, CSRP3, CSTB, TBC1D8, SERPINF1, LCP1, STEAP1, ZNF331, PKP1, MTUS1, PALMD, KRT6A, EMX2, CD14, MUC16, KRT13, CD1E, CD52, FBLN5, SIK1, MLPH, ZFAND5,
LMCD1, SPRR1B, ATF3, NCK1, RHCG, AMH, AK1, TEX10, DSG3, ELF5, CYP26B1, PRKACB, MYBL2, CYP1B1, SPRR3, FSCN1, ZMYM2, OSR2, UBR5, GPI, INHBA, DAXX, ACO2, PAPSS2, GULP1,
SCGB1A1, ESRP1, EEF1D, PLEKHS1, CXCL5, ETFB, TPM2, EGR4, DEFB1, GOT1, PTPN13, PLIN3, OGA, HMGA1, CCNA2, JOSD1, KLK13, IER3, ADAM28, PER2, POU2AF1, MYBPC1, TPPP3, LDB2, OLFML1,
BTG1, ECPAS, VWF, LCK, TCN1, IL6R, HSPA6, COX4I1, ELF1, GAS6, ADH1B, MFAP2, YBX3, MUC4, LAMB3, KDSR, PLCG2, DGLUCY, COPS7A, GPR137B, SCEL, MGLL, LYPD3, PTGES, FNBP1,
MDK, PLK1, CYB5R2, COL10A1, STATH, RARRES1, IVNS1ABP, TAC1, KLK8, PRSS12, MSLN, RBMS1, ETS1, DPYSL2, SS18, TAGLN, CXCL8, ARPP21, UBA1, CSNK1E, RRAD, SYNE1, DKK2, SERPING1, MKI67,
HSP90B2P, FZD10, PSPC1, FOXD1, DRC9, UBE2G2, MMP19, HOMER3, LPIN1, KLF4, PAPPA, SDC1, NUDC, HEATR1, CD36, ATG7, GRB14, IER3IP1, METRN, ISLR, CRK, PRMT1, RGS13, ELF3, MEF2C

Link: https://ncbi.nlm.nih.gov/gene/4832
